Gene set: Folic acid_SK-MEL-2
Species: Homo sapiens
Database: Harmonizome dataset Tahoe Therapeutics Tahoe 100M Perturbation Atlas
Description: Folic acid perturbation in SK-MEL-2 cell line (Tahoe Therapeutics)
Set type: drug perturbation
Association: gene-drug perturbation associations by differential expression of gene following drug perturbation
Measurement: gene expression by RNA-seq

Increased expression (100):
FMN1, FNDC3B, NRG3, IMMP2L, GBE1, RUNX1, IGF2BP2, FRMD5, HDAC9, CLIP4, FMNL2, DST, FRMD4A, SIPA1L1, IL1RAPL1, AKT3, IGFBP3, CHST11, LINGO2, SMAD3, PPFIBP1, DCBLD2, WWTR1, OSBPL10, PRELID2,
ANKRD28, NOTCH2, TXNRD1, IGF1R, TRIO, ABL2, CTNNA1, GULP1, PTPRG, PTK2, SVIL, HIVEP2, NPAS2, FHIT, MSN, ST3GAL6, LRMDA, LEF1, UBASH3B, BACE2, AGAP1, EEF1A1, KDM4C, CNKSR3, TBL1XR1,
JMJD1C, ETV6, RASAL2, FBXL17, RABGAP1L, INPP5F, MED13L, SPRED1, IL1RAP, FNIP1, TBC1D5, AFDN, TENM3, RNF145, VMP1, RAD51B, PTPN12, CORO1C, TUSC3, EP300, COA1, FER, LPP, YEATS2, SOX6,
OGA, OGT, MYCBP2, NEDD4L, RPL3, PRKCSH, FLNA, KPNA4, FLNB, MYH9, RERE, TRIP12, GALNT2, ARB2A, ITCH, PLSCR1, GSK3B, AMOTL1, FAM3C, NCKAP1, OPHN1, KLC1, KLF7, MCL1, PITPNC1

Decreased expression (100):
VIM, GAPDH, SERPINE2, HSP90AA1, RPS3, PTMA, RPS6, HSPA5, RPL35A, FTL, HSP90AB1, TMSB10, RPL23, MT2A, HSP90B1, TPT1, RPLP1, IFI6, B2M, RPS8, NLGN1, PGK1, CENPF, NAP1L1, RPL34,
S100A9, RPL31, RPL12, ACTG1, RPLP2, EIF1, RPS24, LDHA, RPL37A, RPS12, YWHAB, RPS21, HSPD1, HLA-B, VDAC1, RPL11, RPS13, RPS14, RACK1, NUCKS1, RPL32, RPL19, ARL6IP1, RPS23, RPS27A,
TPI1, RPS19, CALM1, ST13, RPL36A, FN1, RPL38, TAX1BP1, CALM2, RPS16, LITAF, GOLGA4, RPL9, PABPC1, RPS29, HNRNPA2B1, RPL37, RAB7A, ENO1, SQSTM1, RPL36, CBX3, ARPC1B, IFI16, CTSD,
LMNA, RPLP0, RPS4X, IFITM3, SMC4, SFTPA2, RPS17, S100A10, DNAJA1, HMGA1, RPL27, TKT, RPL28, PMEL, RPL26, RPL27A, HSPB1, PNRC1, TPM4, MARCKS, PRAME, RPL30, RPL35, RPS15, S100A6
